Perturbed factor: ETS1 (DataSet_03_073)
Species: Homo sapiens
Database: KnockTF
Method: differential expression after knockdown or knockout of a transcription factor or cofactor; direction is not given

Most changed genes, in the source's order (500):
SLC16A6, CPA4, FOS, SERPINB7, KRTAP1-5, CYP2S1, GALNT5, SLITRK6, MIR548M, ARRDC4, PDIA3, EGR1, AREG, PLPPR4, ETS1, FOSB, LRRN3, ORMDL2, ENPP1, ARRB1, IFI27, SNORA20, CA8, TNFRSF11B, OAS2,
HAS2, HOMER1, CEMIP, MIR1206, SNORA31, SNORD114-24, MEST, SNORD91B, RELN, TNFAIP3, SFRP1, SNORA2A, LPCAT2, TNFSF4, SLC7A5, PLPP3, NDUFAB1, ENDOD1, TRIM55, MMP10, ARHGAP29, L1CAM, DDX60, STING1, GMFG,
HERC6, NQO1, CNN1, LRRTM2, MIR4324, SMAD3, SERPINB4, C6orf62, FAM180A, TAS2R30, PRSS12, ITGA11, HGF, MZT1, COL10A1, CSRP2, AEBP1, STAU1, SNORD62B, PARP14, DCN, TIGD2, SEMA6A, SAMD9L, ABCC9,
CDK17, MIR622, SNORD114-10, CASS4, BMPER, CSGALNACT2, TSPAN13, PIK3CG, POMK, STC2, TFPI2, SNHG8, MIR621, NR4A2, ENPP2, SERPINB10, FKBP7, SYT16, CCDC80, NIPAL3, SNORD114-16, A2M, SLIT2, IFI44, ITGA8,
CXCL10, LRIG1, KYNU, PGM5P2, ADAMTS5, LCE2C, RNU11, RGS4, SAT1, SYTL5, SNORA23, SYTL2, RFX8, EDNRB, USP18, SNORD41, NSA2, ITPR3, ANGPT1, TDRD7, HIPK3, IFIH1, SLC14A1, CPEB2, RRS1,
OTUB2, LCE2B, KRT18, PLEKHH2, SLC7A11, PEX12, TOM1L1, H4C8, RIGI, CDIN1, SAMD9, SNORD114-5, MT1G, ABCC3, PODXL, RRAD, PLSCR1, SERPINF1, ANKRD13A, ITGA3, PDK1, MR1, GSK3B, KDELR3, SPRY4,
CCND2, SKIL, EDA2R, PPP1R3C, DOCK4, NR2F2, NFIL3, RCN3, KCNJ2, NPC1, F2RL1, ADGRG6, TACR1, PDE8A, MIR1205, APOL6, PRNP, CCNG1, WFDC21P, USP44, OAS3, TBX5, CADM1, LDOC1, CLASP2,
EPSTI1, DACH1, EHD3, OXTR, CNTN3, ACSL4, GPNMB, AK4, LCE4A, ANO1, DCHS1, SNORD114-2, RGS2, ARSK, PDIA3P1, LYN, DUSP6, ADGRL4, MAB21L2, SLC2A3, AAGAB, DSEL, SNORD114-17, LRP8, SGK1,
SFT2D2, IL1R1, PARP9, COLEC10, PRPS1, TMTC1, TRPA1, DIXDC1, RPS6KA3, IKZF5, PNP, FMOD, TFAP2C, CCDC14, KRT34, FMN1, CA12, ITGB3, OSTF1, ZFP36, SYT14, SLC20A1, HES1, SEMA7A, STXBP1,
SCN9A, MBOAT1, CCDC117, ULBP1, DPF3, BCAT1, RAPH1, DTX3L, IFI35, MIR604, IL24, RASGRP3, PHLDA2, IRS1, SPOCK1, GALNT3, CXCL8, TMEFF1, CD276, FLRT3, GALNT10, SNORD114-4, BDKRB2, MTA2, IL6,
C6orf89, ZDHHC9, RGS9, LAMA2, HSPB6, SSRP1, EPAS1, ARHGDIB, NT5DC3, TGFB1, SNORA71B, SANBR, CASP1, BCL2A1, FHOD1, CYP1B1, ARHGAP18, PAQR5, CD47, SNORD18A, POSTN, UHMK1, CSPG4, DCC, CALR,
PARP12, TAGLN, YWHAQ, SRPRA, HYCC1, LCE2A, TSPAN5, COPZ2, DSP, PLCB3, STK38L, EPHX4, ITGBL1, MOCS2, STC1, SNORD12C, DIAPH1, SOD2, KLHL28, SP100, IDS, NPAS2, H4C13, ITGA5, CNOT8,
CDK6, NTSR1, CIRBP, TBC1D2, PLXNA2, SLC35A5, LIMK1, SLC35B4, CCIN, RAB3B, CLDN1, KIF5B, MEIS3P1, TMEM45A, CASP3, SH2B3, FRY, OR10Z1, TMEM131, MLKL, NEDD4L, PRR5L, DOCK10, ARHGAP31, CLGN,
MCAM, SNORD75, LRRC15, UCN2, NRG1, FZD8, VWA5A, NXN, ATF3, CEP170, TNC, TSLIG3A, GCNT4, BRCC3, STYK1, JUNB, GBP3, NHLRC1, AVPI1, SNORD114-26, ZCCHC2, DPY19L3, UGCG, HIP1, OLR1,
EFR3A, LBH, MIR29A, TRPV2, ANKRD13C-DT, SLC2A14, ATP7A, CLSPN, PLTP, ERAP2, RGS17, MIR614, TXNIP, SNORA14B, FZD7, POU2F2, CDC25B, ITGA2, PSAT1, NPTX1, PCYOX1, MT1X, WASF2, ZNF883, CPT1A,
CACNA1A, CEP170P1, CNKSR3, RPS5, ATP6AP2, CARD16, CYB5D1, KCNF1, POFUT3, ID3, RGMB, PDGFRL, ARID5B, FIBIN, GRPR, B3GNT2, SNORD114-7, MSH2, FAM13B, MCTP2, YIPF5, LY96, PTPN3, DOCK11, IL31,
CST4, TBC1D2B, ALPK2, KRTAP1-1, OSBPL6, FMNL3, SNORD93, DOCK6, NEMP1, TSC22D2, SLC6A16, SLC11A2, GJA1, PRRX2, PNPLA6, HECW1, GAPVD1, DAGLB, PGM5, SNORD114-15, MX1, USP38, MIR490, TOX, ACTR10,
USP17L9P, CXCR2P1, BPGM, PTGER2, ALDH3A2, LOC727896, TGFBR2, BCL6, MAP3K12, H4C2, TSPAN12, GPCPD1, GAB1, PSD3, ADAMTSL1, PLP2, NCOR2, AARS1, IL1RAPL1, SVIL, DDIT4L, LOC100188947, ALDH18A1, NLRP10, CRIP2,
CUEDC1, SPIN4, GTF2F2, IL4R, CLINT1, CBL, GALNT2, CHKA, INTS2, PURB, DNAI3, ARHGAP6, ARHGAP19, LOC100126784, LAPTM5, KCNA3, ABCB1, NTF3, SNORD17, FKBP1A, KRTAP11-1, FRRS1, TRPC1, CLCN3, DDX60L,
STX11, MMP16, EHF, PRELID3B, SSX2IP, MIR1973, TXN, ABCB7, RAB8B, ABHD10, SGTB, OR6S1, TTPAL, KPNA6, ATXN1, IFIT5, SCD, SAR1A, PGM2L1, SNORD114-11, SPATA18, ESM1, TRIM21, SNORD99, ACSL3
